Organism: Homo sapiens
Source: Enrichr library L1000 Kinase and GPCR Perturbations
Set type: genes differentially expressed after knockdown, knockout, mutation or overexpression of the named gene
Resource: https://clue.io/

Up-regulated or higher (300):
ABCA2, ABCA4, ABL2, ACVR1B, ADAM22, ADAMTSL2, ADAT1, ADCY1, ADCYAP1R1, ADGRB3, ADRA1A, AFF3, ANGEL2, AQP2, ARMC7, ASB8, ASIC3, ASIP, ATF6B, ATF7, ATF7IP, ATP12A, ATPAF2, B3GALT1, BAIAP2,
BCORL1, BICRA, BRS3, BTN2A3P, C22orf31, CACNB1, CBR3, CBX8, CCDC102B, CCT8, CDK5R2, CDKL5, CEMP1, CHRNA2, CHRNA4, CIRSR, CNOT2, COA7, CRACDL, CROCC, CST8, CYB561, CYP2A7P1, CYP2U1, DBH,
DCAF13, DCAKD, DDAH1, DENND6B, DHRS7, DIAPH2-AS1, DISC1, DNAH3, DOP1A, DRC4, DRD3, DRICH1, ECSIT, EDA, EFNA5, ELK4, ELP6, EPHA5, ERICH1, ESS2, ETV3, FAM131B, FAM13C, FKBP8, FMO6P,
FN3K, FOXE3, GABRB2, GALR1, GDF15, GEMIN7, GFRA3, GLRA1, GNAS, GNAT1, GNRHR, GPR25, GPR4, GPR50, GPR75, GPT, GPX5, GRIA3, GRIK1, GRIN2B, GRM6, GRTP1, GSTT4, H1-6, H3C6,
HCG4B, HCRT, HES2, HMHB1, HNF1A, HNF4A, HNRNPA1, HR44, HRH2, HSD17B3, HTR1B, ICA1, IFNA6, IL17A, IL19, IL3, INO80D, JAK3, KCNA2, KCNA4, KCNC3, KCNK10, KCNK15, KCNQ3, KCTD13,
KDM6B, KIAA1654, KIF25, KIF25-AS1, KIF26B, KIR3DX1, KLHL35, KRT38, KRT84, LAMA4, LDLR, LFNG, LINC00472, LINC01558, LLPH, LOC100130331, LOC145678, LOC400084, LOC729164, LPAL2, LZTS1, MAGEB4, MAPK11, MATN1, MAU2,
MBD5, MC1R, MDM2, MEGF8, MIP, MLLT10, MMP27, MRGBP, MTMR10, MTNR1A, MUSK, MYH15, MYH6, MYO15A, MYO7B, N4BP1, NAA40, NECTIN1, NEUROD4, NHERF2, NOS1AP, NPFF, NPVF, NPY2R, NPY6RP,
NSUN7, NTN3, NTRK1, OCLM, OPN1SW, OR10C1, OR1E1, OR2B6, OR2F1, OR2H1, OR2S2, OR3A2, OR7C2, OVOL1, P2RX3, PARD6B, PBX2, PCDHA3, PCDHGA9, PCNX2, PDE6B, PDGFB, PDPN, PEX16, PFKFB2,
PKD2L2, PLA2G2E, PPP1R37, PRKRIP1, PRPF18, PRSS22, PRX, PSG11, PSG2, PSG9, PSMD2, PTENP1, RARB, RBM26, RCVRN, REEP2, REL, RGS2, RGS6, RHPN1-AS1, RNF2, RPAIN, RPL30, RPL39, RPL8,
RPS23, RPS28, RRAGB, RREB1, RRH, RTN2, RUNX1, SAFB2, SART3, SCN10A, SFRP5, SLC14A2, SLC18A3, SLC25A16, SLC25A30, SLC5A5, SLC5A7, SLC6A2, SLC7A4, SMG6, SMIM2, SNAI1, SPACA1, SPDEF, SPPL2B,
SUOX, SUPT7L, SYF2, TAAR3P, TAPT1, TBC1D29P, TBX1, TCL6, TEX13B, TIAM2, TLX2, TMPRSS5, TNKS, TP53I11, TRAPPC9, TRIM26, TSPY1, TTC22, TTC9, TTTY2, TULP1, UBE2B, UBTD1, ULK4, USP29,
VIPR2, VN1R1, VPS53, VPS9D1, VWA7, WNT8B, WRNIP1, YTHDC2, ZBTB7A, ZFTRAF1, ZKSCAN5, ZNF221, ZNF235, ZNF254, ZNF324, ZNF384, ZNF391, ZNF419, ZNF446, ZNF460, ZNF484, ZNF614, ZNF669, ZNF696, ZXDB

Down-regulated or lower (300):
ABCG4, ACO1, ADAM10, ADGB, AMN, ANAPC13, ANKMY1, ANKRD49, AP1B1, AP3S2, AP4S1, AQR, ARCN1, ARHGAP11A, ARNT, ARRB1, ASAH1, ASCC1, ASTE1, ATG13, ATMIN, ATP11A, ATP13A3, ATRN, ATXN3,
ATXN7L1, AZI2, B3GAT1, B9D1, BIRC5, BLZF1, BRIX1, BTC, BUB1, C11orf16, C3, C6orf15, CCDC134, CCDC144A, CCDC33, CCNI, CENPO, CEP104, CERT1, CFAP43, CHRNA10, CHRNA6, CLEC4M, CMKLR1, CNBP,
COPA, CREG1, DARS2, DHRS12, DHX57, DICER1, DNAJB12, DNAJC16, DNASE1L2, DPM2, DPY19L1P1, DPYSL2, DRG1, DSN1, DUSP3, DUX1, EDA2R, EDC3, EEF2KMT, EFCAB6, EHMT1, EIF4G2, EIF4G3, EIF5A2, EMD,
EPHA1, ERAP2, ERMP1, EYA3, EZH1, FAH, FAM149B1, FAM204A, FAM86B1, FAM86C1P, FAN1, FASLG, FBXO24, FEM1B, FKBP15, FNTB, FOXN1, FRMD4A, FTL, FUS, GANAB, GART, GBX1, GDAP2, GLE1,
GNAI1, GOLGA1, GOSR2, GP6, GPATCH1, GPR107, GPR85, GRM8, GSTCD, GTF2H1, GTF3C4, HACL2, HERC4, HIF1AN, HIKESHI, HOXA4, HOXC6, HRH3, HTR1D, HUWE1, ICE2, ICMT, IGF2R, IGHG1, IKBKB,
IKBKE, IL17RC, ILK, IPO7, JPH2, KCNC2, KDM4C, KIF24, KSR1, KXD1, LHX1, LILRB5, LINC02249, LIPE, LOC100129648, LOC100134713, LOC100294145, LOC100507284, LRAT, LSM14A, MAL, MAP7D3, MAPK4, MAPKAPK5-AS1, MED8,
MFAP3, MPI, MPPED1, MRM1, MRPS11, MRPS16, MTMR3, MTNAP1, MTNR1B, MUS81, MYOG, NACA2, NCBP1, NCR1, NDUFA6, NDUFA8, NDUFAF5, NEU2, NFX1, NIN, NIPAL3, NOP56, NRF1, NUBP1, NUDT21,
NUDT7, NUP160, NUP188, OAZ3, OSBP, OXCT2, P2RX2, PAQR5, PARP16, PBRM1, PCDHA9, PDAP1, PES1, PFKFB4, PGAP4, PIAS1, PIGB, PIGC, PISD, PKNOX1, PLEKHA8P1, PLEKHM1, PLIN2, PLPBP, PNLIPRP2,
POLDIP3, PPIAL4A, PPIE, PPP3CB, PPP5C, PRSS53, PSMA1, PSMA7, PSMC3, PSME1, PTPRJ, PYGO1, RAB14, RAB7A, RAD50, RDX, RIN3, RNF121, RPL22, RPL9, RPS13, RPS16, RPS3A, RPS7, RTCB,
RUVBL1, SAFB, SAMD4A, SBF1, SCTR, SEC22A, SECISBP2, SGPL1, SIGMAR1, SIPA1L3, SKA1, SLC20A2, SLC23A2, SLC38A1, SLC39A9, SLC41A3, SLTM, SNTG2, SPAG7, SRC, SSTR1, ST8SIA2, ST8SIA5, STX2, SZRD1,
TADA2A, TAFAZZIN, TBC1D22B, TCEAL4, TEKT2, TEX261, TFCP2, TGFBRAP1, THTPA, TIMCC, TIMM44, TLX1, TMEM212, TMEM230, TMEM260, TNFRSF13B, TOP3A, TOX4, TPRKB, TRAF2, TRAV8-3, TRIM14, TRPC1, TSR2, TTC27,
TTLL3, UBE4B, UPF1, URI1, VAC14, VAV2, VPS33A, VPS35L, WDR25, WDR77, WWC2, ZBTB14, ZBTB6, ZBTB7C, ZC4H2, ZCCHC14, ZCCHC4, ZFX, ZMAT5, ZNF234, ZNF556, ZNF609, ZNF710, ZNF813, ZWILCH

Set: LCK knockdown 96h HEPG2
